# sirolimus-6981

Organism: Homo sapiens
Source: Harmonizome dataset CMAP Signatures of Differentially Expressed Genes for Small Molecules
Set type: small molecule perturbation
Association: gene-small molecule associations by differential expression of gene following small molecule perturbation
Measurement: gene expression by microarray

Increased expression (99):
FECH, CPNE7, NUDT13, ZNF783, ZNF384, EPHA1, TXNIP, NEDD9, SSPN, H4C1, CCNG2, ZNF862, ADARB1, FHL1, PQBP1, PBXIP1, RPS6KA5, SLC7A8, FEZ1, MAST3, PCDHB3, ZNF549, MXD4, PTPRS, TCF12,
ACVR2B, DBN1, GARRE1, AP2A2, PPP3R1, HIPK3, CDADC1, UNC5B, CYP39A1, CCPG1, IL11, C1orf54, TTLL1, ZNF419, MAST4, ZNF16, AKAP7, TDRD1, MFAP2, CYLD, IRF2BP1, ALDH3B1, CASP2, KCND3, PRRG2,
ENO2, RCBTB1, FCRL2, MAB21L4, TMC5, EIF4G2, SFTPB, ASTN2, PDE4C, ARHGEF6, LHX1, SLC12A4, GSAP, SIGLEC6, COL4A2, MED9, HAAO, HFE, CLCN7, MAPT, SLC22A4, IFT54, TCP10L, MAFF, PTPN21,
RCN3, PROX1, CCDC87, CDC25A, CCDC71, SYNJ2, OCA2, LDHB, NRF1, KLHL24, RIN2, NEAT1, ZNF747, IKZF1, PLPP3, PFKFB2, TMEM53, EN1, CEACAM5, PAQR6, AMPD3, C14orf93, KIFC3, RECQL5

Decreased expression (99):
MSX1, CHUK, RAPGEFL1, TSSC4, TBL1XR1, SCAMP3, MRNIP, SLC35F2, ZNF107, KATNBL1, SLC4A2, ARHGAP10, BTF3P12, CPAP, CCNJ, RNF31, DNAAF2, TESK1, TSPAN14, DNAJB14, DYNC1LI1, GAB2, KIAA0753, ARFIP2, NBEAL2,
MGC12488, PARD6A, MAN2B2, GAN, ANKRD10, NDUFAF4, ATAD3A, CRY1, SLC39A14, CCDC86, MATCAP2, ERO1A, PGP, SLC25A44, CTSK, CBX4, CHORDC1, MRPL52, CDC42BPB, LOXL1, FAAP24, MIR22HG, EPPK1, NOTCH1, SPHK1,
TYW1, RAI14, ZNF350, RASSF1, RINT1, RAB11FIP2, NCAM2, TCTN2, SLC25A20, MUM1, SUV39H2, TGFBRAP1, SAV1, SAMHD1, CHAC1, MFSD12, ZC3H3, TPST1, ARNT2, HCFC2, ZMYM1, SIGIRR, INPPL1, TMEM267, ZDHHC13,
LYPLA2P1, PROCR, INF2, TRIP10, THAP4, COG4, RRS1, HOMER1, ACTR3B, CILK1, C21orf91, RP2, OTUD3, JMJD4, LMNB2, CASP3, ZNF408, ATAD5, RHBDF2, IFRD1, UNC119, POLD3, CEP72, FOXJ2
